Set: BRD-K76694128_DCC-2036_HEPG2_24_h_1.11_um
Species: Homo sapiens
Database: Harmonizome dataset LINCS L1000 CMAP Signatures of Differentially Expressed Genes for Small Molecules
Set type: small molecule perturbation
Association: gene-small molecule associations by differential expression of gene following small molecule perturbation
Measurement: gene expression by L1000 assay

Increased expression (80):
BBX, SRGN, HLA-DPA1, SPINK1, MMP12, FKBP1A, KLK11, ITGB5, RGS5, CRYBG1, GLIPR1, TM9SF3, TMX4, GLG1, KRT14, HSPA1A, GSN, PKN2, CD36, TXNIP, CTSZ, CD74, EGR1, NKX3-1, PRSS21,
CTSL, PRNP, IER3, TGFBR2, ACBD3, SLC5A3, ADD3, FHL2, TES, KRT17, RALB, TFPI, INPP1, SELENOP, CFLAR, IER2, SERPINB5, SPARCL1, SKP1, TCF4, RPS6KA1, ACKR1, PAWR, SFN, ENPP2,
PTGDS, CYP1B1, TM4SF1, PICALM, ALDH1A3, ADAMTS1, CST3, HOXB2, DUSP6, STEAP1, FLRT2, SPTBN1, LEF1, GLRX, ID2, PMEPA1, MAGEA1, TCN1, TMBIM6, BAG3, IFI16, HOXB7, TARP, OSBPL8, NRIP3,
CD52, CCL19, ATP6V1H, FGFR1, 1060P11.3

Decreased expression (90):
AKR7A2, AFP, SLC2A10, CDK4, CDH6, PTGIS, PYGL, MSRB1, DHCR7, SORL1, COL1A2, KAZN, TRIM16, OBSL1, FAM216A, FABP7, GCAT, PIPOX, CHMP4A, SCD, KLHL41, STRA13, GPM6A, ERBB3, CADM1,
MB, ARFIP2, CEACAM6, TCEAL9, FGG, SPINK2, TNNT1, LSS, KRT7, UCP2, PYCARD, DLK1, AMDHD2, DAPK1, CYB5R1, CD300A, MARCKS, KANK1, PAPSS2, FGFR4, RTN2, SPART, ANXA4, TTN, COMT,
ZIC1, MYL1, FABP1, SKIC2, GATM, SOX11, FGFR3, BEX3, DDX17, PLK2, PDE4DIP, CKM, ABCB6, RIDA, S100P, GATA3, ERBB2, HMOX1, ALDH3A2, AHSG, GAMT, MAD2L1, BEX1, MUC16, ACTA1,
FGFR2, CYP2B7P, PDE4B, OXA1L, CRYAB, NIPSNAP1, IMPDH2, AGT, NEB, BPIFA1, MRPL12, PPIC, PROM1, PYCR1, PIR
